Gene list: Celecoxib_NCI-H1573
Species: Homo sapiens
Database: Harmonizome dataset Tahoe Therapeutics Tahoe 100M Perturbation Atlas
Description: Celecoxib perturbation in NCI-H1573 cell line (Tahoe Therapeutics)
Set type: drug perturbation
Association: gene-drug perturbation associations by differential expression of gene following drug perturbation
Measurement: gene expression by RNA-seq

Increased expression (100):
HSP90AA1, KCNMA1, CXCL8, PITPNC1, GRAMD1B, CEMIP, ARIH1, INTS6, THSD4, TANC2, MT2A, PYGL, RAD51B, SAMD4A, TNFAIP8, HSP90B1, PDE4D, IMMP2L, GBE1, SIK3, EXT1, DTNA, ETS1, NTSR1, DOCK4,
BMP6, HIVEP2, ATP11A, ATF6, AREG, MAP7, SMOC1, ZEB1, VEGFC, AJAP1, ITGA2, MYO1E, TPI1, FHIT, MSN, HSPH1, IGF2, FAM13A, CENPF, CAVIN1, ZFYVE28, HSPA8, IRS2, TBC1D22A, HS6ST3,
PPFIBP1, HOMER1, FNIP1, PRKD1, MAGI3, S100A11, MPZL2, PRKG1, GK, YWHAB, WWOX, CXCL1, C11orf58, TMEM164, ATP2B1, ARHGAP31, NCKAP5, AGPAT4, SDCCAG8, TAS2R14, HNRNPH1, ATF7IP2, BACE2, GOLGB1, IGF2BP2,
NR4A1, XRRA1, BASP1, EIF5AL1, TRIP11, HMGA2, ARPC3, FCHSD2, HNRNPA3, IRF2BPL, DKK1, C12orf57, SEL1L, DISC1, BRIP1, NFKB1, ADAM28, NHS, STK17A, MIDN, RALGAPA1, MBNL2, ABTB2, SHANK2, ENSA

Decreased expression (100):
- GAPDH (glyceraldehyde-3-phosphate dehydrogenase)
- ERO1A (endoplasmic reticulum oxidoreductase 1 alpha)
- TXNRD1 (thioredoxin reductase 1)
- UBC (ubiquitin C)
- GPRC5A (G protein-coupled receptor class C group 5 member A)
- ANXA2 (annexin A2)
- NAMPT (nicotinamide phosphoribosyltransferase)
- FTL (ferritin light chain)
- PKM (pyruvate kinase M1/2)
- LOC112694756 (uncharaterized LOC112694756)
- NDRG1 (N-myc downstream regulated 1)
- CEACAM6 (CEA cell adhesion molecule 6)
- LMO7 (LIM domain 7)
- LDHA (lactate dehydrogenase A)
- ASPH (aspartate beta-hydroxylase)
- OSMR (oncostatin M receptor)
- EFNA5 (ephrin A5)
- RPS27A (ribosomal protein S27a)
- TPT1 (tumor protein, translationally-controlled 1)
- FTH1 (ferritin heavy chain 1)
- AKR1C1 (aldo-keto reductase family 1 member C1)
- RAB10 (RAB10, member RAS oncogene family)
- ENO1 (enolase 1)
- SEMA4B (semaphorin 4B)
- CES1 (carboxylesterase 1)
- LRP1B (LDL receptor related protein 1B)
- PTGS2 (prostaglandin-endoperoxide synthase 2)
- CPE (carboxypeptidase E)
- AHNAK (AHNAK nucleoprotein)
- ITGB1 (integrin subunit beta 1)
- PCBP2 (poly(rC) binding protein 2)
- GCLC (glutamate-cysteine ligase catalytic subunit)
- TMEM165 (transmembrane protein 165)
- PPFIA1 (PPFI scaffold protein A1)
- RBPJ (recombination signal binding protein for immunoglobulin kappa J region)
- LAMB3 (laminin subunit beta 3)
- KCMF1 (potassium channel modulatory factor 1)
- STAT1 (signal transducer and activator of transcription 1)
- CAV1 (caveolin 1)
- PGK1 (phosphoglycerate kinase 1)
- PTPN12 (protein tyrosine phosphatase non-receptor type 12)
- USP34 (ubiquitin specific peptidase 34)
- BIRC6 (baculoviral IAP repeat containing 6)
- NFE2L2 (NFE2 like bZIP transcription factor 2)
- ZMYND8 (zinc finger MYND-type containing 8)
- BRWD1 (bromodomain and WD repeat domain containing 1)
- TES (testin LIM domain protein)
- RNF213 (ring finger protein 213)
- SMG1 (SMG1 nonsense mediated mRNA decay associated PI3K related kinase)
- ZC3H11A (zinc finger CCCH-type containing 11A)
- PRRC2C (proline rich coiled-coil 2C)
- EEF2 (eukaryotic translation elongation factor 2)
- MYL12A (myosin light chain 12A)
- P4HA1 (prolyl 4-hydroxylase subunit alpha 1)
- RPL37A (ribosomal protein L37a)
- LAMA4 (laminin subunit alpha 4)
- LAMC2 (laminin subunit gamma 2)
- CYP24A1 (cytochrome P450 family 24 subfamily A member 1)
- RPS25 (ribosomal protein S25)
- RAB1A (RAB1A, member RAS oncogene family)
- SPAG9 (sperm associated antigen 9)
- RPS3 (ribosomal protein S3)
- ADAM9 (ADAM metallopeptidase domain 9)
- DDX17 (DEAD-box helicase 17)
- RAB27B (RAB27B, member RAS oncogene family)
- ELF3 (E74 like ETS transcription factor 3)
- CST3 (cystatin C)
- LPP (LIM domain containing preferred translocation partner in lipoma)
- SLC38A1 (solute carrier family 38 member 1)
- SCD (stearoyl-CoA desaturase)
- CSDE1 (cold shock domain containing E1)
- PATJ (PATJ crumbs cell polarity complex component)
- ATP1B1 (ATPase Na+/K+ transporting subunit beta 1)
- IGFBP3 (insulin like growth factor binding protein 3)
- ZMYM2 (zinc finger MYM-type containing 2)
- LANCL2 (LanC like glutathione S-transferase 2)
- RPL31 (ribosomal protein L31)
- CANX (calnexin)
- ACSL3 (acyl-CoA synthetase long chain family member 3)
- EIF1 (eukaryotic translation initiation factor 1)
- RABGEF1 (RAB guanine nucleotide exchange factor 1)
- JAK1 (Janus kinase 1)
- CEACAM5 (CEA cell adhesion molecule 5)
- RPL11 (ribosomal protein L11)
- WDR45B (WD repeat domain 45B)
- P4HB (prolyl 4-hydroxylase subunit beta)
- MYH9 (myosin heavy chain 9)
- PTPRM (protein tyrosine phosphatase receptor type M)
- SLC7A11 (solute carrier family 7 member 11)
- NPC1 (NPC intracellular cholesterol transporter 1)
- PHLDA1 (pleckstrin homology like domain family A member 1)
- DSPP (dentin sialophosphoprotein)
- HNRNPU (heterogeneous nuclear ribonucleoprotein U)
- NCOA3 (nuclear receptor coactivator 3)
- RPL34 (ribosomal protein L34)
- RPS24 (ribosomal protein S24)
- CTNND1 (catenin delta 1)
- SEMA3C (semaphorin 3C)
- DYNC1H1 (dynein cytoplasmic 1 heavy chain 1)
- RACK1 (receptor for activated C kinase 1)
